BRD-A19500257_geldanamycin_LNCAP_24_h_10_um
Homo sapiens, Harmonizome dataset LINCS L1000 CMAP Signatures of Differentially Expressed Genes for Small Molecules

Set type: small molecule perturbation
Association: gene-small molecule associations by differential expression of gene following small molecule perturbation
Measurement: gene expression by L1000 assay

Increased expression (126):
KLHL24, GPC3, UCP2, AMIGO2, GRN, PBXIP1, RAB11A, STC1, CCNG2, HMGCS1, TIMP1, MAGED2, RYBP, LGALS8, SESN1, CCNG1, TPM4, QPRT, MDM2, THBS4, KDM5B, H2AC6, BAMBI, ME1, AAMDC,
GUSBP3, RRAGD, CEMIP2, P4HA2, COLEC12, NCOA3, POLR1D, TMEM135, GAS6, SC5D, FUCA1, PEG10, GLUL, NPC2, MFAP5, ERBB2, EZR, ZNF91, SEMA3C, JAK1, YPEL5, HSD17B11, PLBD1, ST13, MSMO1,
YAP1, EFNB2, OBSL1, SFTPC, RGS2, FTH1, HSPA6, IFI27, RSF1, DAB2, ATP2A3, CDKN1A, TNFRSF21, DNAJB1, CAB39, CCN2, ECHDC2, IDS, SKAP2, GRB10, ATRX, ZMAT3, DSE, CRABP2, TIMP3,
CD52, BCAM, HSPA2, GOLM1, PXDN, CD59, SLC12A2, AFF1, H2BC21, C1QB, SNAP23, RBPJ, CPD, FGD6, WLS, NET1, UGDH, SAT1, STAB1, SH3BGRL, PHKA1, PAPSS2, SELENOP, RNASE1, CD55,
SULT1A1, GAB2, NUDT9, H2BC8, PDIA3, HSPH1, DENND1B, XIST, SSBP2, PRSS8, TLE1, PIK3R3, C1QA, SPINT1, SERPINH1, HSPB1, 1060P11.3, GATA6, PDGFC, SORBS3, EGF, AKAP13, LOC100272216, TENT5A, SCD,
FXR1

Decreased expression (173):
AK4, APOBEC3B, ASF1B, ASNS, ASPM, ATAD2, BIRC5, BOP1, BRCA1, BUB1, C1orf116, C3, CA12, CCDC85B, CCNA2, CCNB2, CDC20, CDC25A, CDC45, CDC6, CDC7, CDCA4, CDK1, CDK2, CDKN3,
CDT1, CENPA, CENPE, CENPF, CENPU, CEP55, CETN3, CHEK2, CIT, CKB, CXCL14, CYC1, DACH1, DBF4, DDX3Y, DEPDC1, DHFR, DLGAP5, DSCC1, DTL, ECT2, EIF4EBP1, EREG, EXO1, EZH2,
FAM216A, FANCI, FEN1, FGFR3, FOXM1, GAL, GHR, GINS1, GINS2, GPM6B, GTSE1, H2AX, HAL, HBB, HLTF, HMGB2, HMMR, IGF1R, IGFBP3, IGKC, IGL, IMPA2, KIF15, KIF18B, KIF20A,
KIF4A, KRT17, KRT7, LMNB1, LOC81691, LTF, LUM, MAD2L1, MCM10, MCM2, MCM3, MCM4, MCM5, MCM6, MCM7, MELK, MKI67, MPHOSPH9, MYBL1, MYBL2, NCAPD3, NCAPG, NCAPG2, NDC80, NEIL3,
NEK2, NEMP1, NNMT, NPY1R, NTRK2, NUSAP1, OASL, OIP5, OLFM1, PAFAH1B3, PARP2, PBK, PCK2, PCLAF, PCNA, PDSS1, PFKP, PLAC8, PLK1, PLK4, PNP, POLE2, PPIF, PRC1, PRIM1,
PSMG1, PSPH, PTPRZ1, PTTG1, PUF60, RFC2, RFC3, RFC4, RMI1, RNASEH2A, RRM1, RRM2, RXYLT1, SEH1L, SHCBP1, SLC25A15, SLC30A1, SLC37A4, SLC39A4, SMC2, SMC4, SORBS2, SORD, SPC25, SRM,
STC2, STEAP3, STMN1, SUV39H1, TBC1D31, TESC, THEM6, TIPIN, TK1, TMEM158, TMPO, TNFAIP6, TOP2A, TPX2, TRIB3, TRIP13, TYMS, UBE2C, UBE2S, UNG, USP1, VRK1, ZWINT
